# Colitis-Accelerated Colon Blockage Curcumin GSE102342 2

Organism: Mus musculus
Source: Enrichr library RNAseq Automatic GEO Signatures Mouse
Set type: genes differentially expressed between conditions of a GEO RNA-seq study

Up-regulated or higher (250):
Ces1e, Gclc, Galnt12, Ttyh1, Gstm3, Mapre3, Nkx2-2, Chrnb4, Lpcat3, Tmem97, Oaf, Tff3, Acsf2, Itga5, Ces2e, Myl7, Hilpda, Gstp1, Creb3l3, Mat2a, Stc2, Cbr3, Sil1, Akr1b7, Rsad2,
Dalrd3, Rbp2, Cyp2c69, Ppy, Nqo1, Afm, Pdk4, Tsku, Atp13a4, B3galt4, Acaa2, Pradc1, Ermard, Spink4, Ceacam10, Cldn15, Gdpd2, Epop, Wnk4, Surf2, Pgm2, Sec61g, Ssr4, Ppcs, Kcnh3,
Mt3, H2-T13, Pacsin1, Mvd, 1700001O22Rik, Fah, Zyx, Ppib, Ftl1, Ptger4, Mia, Sccpdh, Mt2, Abhd6, Asprv1, Ggt1, Mt1, Ang, Nupr1, Fdps, Aldh1a1, Prap1, Gadd45a, Tkt, Mycbpap,
Cldn4, Gstz1, Ces2c, Ffar2, Boc, Scarb1, Sgf29, Ces2d-ps, Acacb, Apol9b, Zmynd12, Aplp1, Nsdhl, Fxyd3, Fzd9, Ces1d, Enpep, Bace2, Adra2a, H60c, Muc2, Slc35b2, Gfus, Tubb2a, Tmem14c,
Hnrnpdl, Gpt, Kdelr3, Cyp2c55, Phospho1, Agr2, Tlr2, Cyp2c40, Zfp773, Fbxo36, Plpp5, Siah2, Ccn3, Mical1, Vldlr, Mgst2, Rnft2, Plcd3, Ugt2b36, Rhobtb1, Aoc2, P4hb, BC021767, Cd177, Gm11821,
Amd2, Mogat2, Slc1a4, B3gnt6, Acot2, Glt1d1, Nt5c2, Insc, Rpl27-ps3, Gm15368, Aqp1, Bphl, Ly6g6c, Slfn4, Selenom, Cpa2, Plekhd1, Hsd3b7, Lgals3bp, Aqp8, Gclm, Dynlt1-ps1, Akr1b8, Creb3l4, Ces1f,
Or51e2, Cidec, Nat8f5, Zfas1, Slc2a10, Vsig2, Slco4a1, Btnl1, Gm2098, Elapor1, Tpsg1, Hsd17b14, Nudt22, Kcnd1, Ces2a, Slc25a4, Gm44973, Prss8, Gfra3, Chac1, Rnase4, Pyy, Smbd1, AC152063.15, Ugt1a7c,
Ramp1, Cbr1, Slc22a1, Gdpd5, Spdef, Fcna, Cgref1, Rpl28, Slc6a19, Tmem214, Plaur, Tm2d2, Tmem171, Tex9, Trp53i13, Abcc2, Abcb6, Dhrs7b, Creb3, Lpin2, Apoc2, Ugt1a6a, Cd320, Rps18, Eya2,
Retsat, Fgfbp1, Plet1, Ugt2b5, Me1, St6galnac2, Mgll, G6pdx, Cbs, Slc27a2, Gm29550, Arg2, Clca1, Reep5, Acaa1b, Ano7, Lpo, Alg5, Bkgd, B4galnt1, Fkbp11, H2-T5, Surf1, Jagn1, Acox2,
Ces1g, Slc5a4b, Golt1a, Sgk1, Hacl2, Kif12, Nr1i3, Bglap3, Angptl4, Tmem205, Hmgcl, Ttc39c, Entpd5, Rab33a, Ckmt2, Aldh1a7, Cyp4f16, Mcoln2, Ttr, Gcg, Fkbp2, Zg16, Gstp2, Rps19, Pir

Down-regulated or lower (250):
2310079G19Rik, 2900026A02Rik, 6430548M08Rik, Adamts15, Adcy7, Add3, Adgrf1, Afdn, Aff1, Ago2, Ahnak, Ak4, Akap13, Akt3, Ankrd35, Ankrd44, Ano6, Apaf1, Arap2, Arfgef3, Arhgap12, Arhgap15, Arhgap26, Arhgap32, Arhgap35,
Arhgdib, Arhgef12, Asap2, Tat, Atf7ip, Atp10b, B4galt1, Bcl6, Blk, Bmf, Bnip5, C2cd3, Cachd1, Cald1, Camk1d, Capn13, Cbl, Ccdc93, Cd300lg, Cd38, Cdk14, Cep350, Cert1, Cgnl1, Chit1,
Cldn8, Clmp, Clu, Cmip, Crebl2, Crebrf, Crim1, Csta1, Ctdsp2, Cr2, Deptor, Dgkd, Dstyk, Dtx3l, Duox2, Eif5a2, Etl4, Ets1, Fam124a, Fam20c, Fat1, Fbxo32, Fcgr2b, Fchsd2, Fgd6,
Fign, Fndc3a, Fosl2, Foxn3, Frrs1, Galnt17, Gbp5, Ggta1, Gimap6, GM9747, Gnaq, Gprin3, Hba-a2, Hbb-bs, Hdac4, Hhex, Hivep2, Hnf4g, Hspa4l, Ifi203, Ifit1bl1, Igfbp4, Ighm, Ikzf2, Il15,
Il2rg, Il34, Irf2, Irs1, Irs2, Itgb8, Itpripl2, Ivns1abp, Jade1, Jmjd1c, Kdm7a, Khnyn, Kif13a, Kif13b, Kif1b, Kif21a, Klf13, Klf3, Klf7, Klk15, Kmt2c, Lgr4, Lpp, Lrp6, Ly6c2,
Lyve1, Magi3, Map2, Map3k5, Map3k6, Marf1, Mast4, Me3, Med13l, Mfap3l, Mgat3, Mgat4a, Msn, Mtus1, Myh11, Mylip, Mylk, Myo5c, Myo7a, Myof, Narf, Nckap1l, Ncoa3, Ndnf, Ndrg2,
Nlrp1b, Nos2, Nr3c2, Otud1, Pakap, Pag1, Papss1, Pcdh17, Pde3a, Pde4d, Pdpk1, Pfkfb3, Phactr4, Phlpp1, Pik3c2b, Pik3r1, Plce1, Plcl2, Plekha1, Plekhg1, Pmaip1, Ppargc1a, Ppm1h, Ppm1l, Ppp1r12a,
Ppp1r3b, Prkca, Ptger3, Ptk6, Tns1, Qki, Ralbp1, Rap1gap2, Rassf3, Rere, Rftn2, Rnf141, Rnf145, Ror1, Rora, Rtn1, S1pr1, Sash1, Satb1, Satb2, Sell, Serpina3g, Sestd1, Setbp1, Sgpp2, Sh3pxd2a,
Shisa2, Gda, Slc28a3, Slc4a4, Smad3, Smarca2, Sod3, Sp100, Spats2l, Speer4f2, Spsb1, Sptbn1, Ssh2, Steap4, Ston1, Strn, Tac1, Tacc2, Taok3, Tbc1d14, Tbc1d2b, Tbc1d8b, Tchh, Tex12, Tgfbr2,
Themis3, Thsd4, Timp3, Tjp1, Tle4, Tlr4, Tmem64, Tmtc2, Tnfaip3, Tnrc6b, Tns3, Lcp1, Treml2, Trim15, Trpv3, Tubgcp4, Tulp4, Uhmk1, Unc13b, Vcl, Wdfy3, Wdfy4, Ypel2, Zmat3

Study: GSE102342
